Gene set: Overcoming Wee1 Azd1775 Es-2 GSE142124 1
Species: Homo sapiens
Database: Enrichr library RNAseq Automatic GEO Signatures Human
Study: GSE142124
Set type: genes differentially expressed between conditions of a GEO RNA-seq study

Up-regulated or higher (250):
AARS1 ABHD14B ABRACL AC127070.1 ADM2 AHNAK2 AKR1B1 ALDH1L2 ANAPC16 ANGPT4 ANK2 ANKRD11 AP5Z1 APOL6 ARHGAP40 ARHGEF2 ARRDC3 ASNS ATF3 ATF4 ATOH8 BCAT1 BIRC3 BLTP3A BRI3
BUD31 CACNA2D4 CALCOCO2 CAMTA2 CARS1 CASP4 CBS CCDC174 CCNB1IP1 CDC42EP1 CDKN1A CEBPB CEBPG CEP120 CHAC1 CIRBP CITED2 CLIC4 COXFA4L2 CREBRF CRYL1 CSRP1 CTH CYTH2 DDIT3
DDIT4 DLG3 DNASE2 DUSP1 DUSP10 DYRK3 E2F7 EGR1 EIF2S2 EIF4EBP1 ERFE ERN1 ERRFI1 ETV5 EVI5L FAM107B FAM86DP FBLIM1 FHL1 FHL2 FLCN FLYWCH1 FTH1 FTL G6PD
GADD45A GADD45B GARS1 GDF15 GOT1 GPCPD1 GPNMB GPT2 GPX1 GRB10 GSDME GSS GTPBP2 H1-0 HAX1 HECW2 HEY1 HINT2 HIPK2 HKDC1 HMOX1 HOXB9 HS1BP3 IARS1 ICA1
ICAM1 ID1 ID3 IFRD1 IL13RA2 IL1B IL24 INHBE INPP5B ISY1-RAB43 ITGB1P1 JUNB KCNG1 KDM4A KDM7A KIF21B KLF10 KLF15 KLF4 KLHL24 KMT5A KRT7 KRT81 KRT87P LARP6
LIF LOC102724560 LONP1 LPIN2 LRRC75A MAFG MARS1 MCTP1 MID1IP1 MKX MMP3 MOCOS MT1E MT2A MTHFD1L MTHFD2 MVP MXI1 NAMPT NARS1 NCOA7 NDRG1 NFKBIA NIBAN1 NOP53
NQO1 NTN4 NUPR1 OSCAR PAPPA2 PCK2 PDCD4 PDE4D PEA15 PGF PGLS PHGDH PKN1 PLXNA2 PMAIP1 PODXL PPP1R15A PRDX5 PSAT1 PSPH PTGFR PXK PYCR1 PYROXD1 RASGRF2
RBCK1 RELB RND3 RNF41 RP11-124L9.6 RPL12 RPS6KA2 RSL24D1 SARS1 SAT1 SEL1L3 SERPINB6 SERPINE2 SESN2 SH2B3 SH3KBP1 SHMT2 SLC1A4 SLC1A5 SLC25A6 SLC3A2 SLC6A9 SLC7A11 SLC7A5 SLFN5
SLU7 SMAD7 SMIM14 SNAI2 SNHG32 SPIRE1 SPNS3 SPX SQSTM1 ST3GAL3 STC1 STC2 TCP11L2 TGFBI TGIF1 THSD4 TIMM44 TM4SF19 TMEM268 TNFAIP3 TOM1 TP53 TRAF1 TRIB3 TRIM16
TRIM16L TRIOBP TRNP1 TSC22D3 TSEN15 TUBE1 TXNIP UBXN6 UPP1 VAT1 VEGFA VLDLR VPS51 WARS1 WASHC2A WASHC2C WDR45 WIPI1 XBP1 XPOT YARS1 ZFP69B ZFPL1 ZNF185 ZNF697

Down-regulated or lower (250):
DEGS1, HSPA1B, TPST2, MINPP1, MAGT1, ADCY3, STOM, SPARC, GJC1, HSPA1A, SLC5A3, AFAP1L2, SACK1A, SPCS2, SLFN11, GPRC5A, ERLIN1, ALG5, SYTL2, TMEM201, LYPD6, HELLS, NETO2, PGRMC1, MATN2,
LPCAT1, SLC1A3, SLC16A2, TMEM33, RANBP6, ATAD5, P3H2, RNF145, CDC25A, CHST7, ACSL3, IGFBP3, PAQR4, PDIA6, SLC39A1, LGR4, GRPR, PDIA4, TGFBR3, CLSPN, CDC6, GOLT1B, GLRB, MSMO1, ZMPSTE24,
TMEM109, SLC39A8, GPR180, ERGIC2, ENDOD1, HSP90B1, YIPF5, EFEMP1, CTSC, ERCC6L, PTGER4, NCEH1, PLCL2, NECTIN1, SCD, ZNF354B, LNPK, LDLR, LOX, FAABTP, PTGER2, C1GALT1, ANLN, FKBP14, TRAM1,
IKBIP, DNAJC3, CRELD2, INSIG1, ADAMTS1, TIMP3, RGS4, TYMS, HBBP1, CHRDL1, FAM111B, C1GALT1C1, LGR5, CCNE2, PTPRF, SQLE, IDI1, EDN1, CNIH1, BRI3BP, GXYLT1, FEN1, DHCR24, LRRC8C, TFRC,
CCNA2, PCNA, NID1, MANF, SLITRK5, LCLAT1, MEST, WDR76, TGFB2, LBR, FLVCR1, TMCO1, SLC19A1, TMEM200B, WDR74, SOAT1, HYAL2, THBS1, DNAJB4, SYNM, CPA4, FAM3C, COL12A1, PTCH2, EBP,
NFE2L3, CENPI, TOR1AIP1, ALG10B, CDC50A, APLN, TMTC3, ALG6, TMX1, FZD2, ELOVL5, DENND2A, SLC2A1, ATP2A2, ALCAM, KRTAP2-3, DAG1, NCAPG, CHRNA5, MAN1A1, DNAJB11, CDH5, CYP51A1, FAT4, PTDSS1,
AASS, RBM12B, ENPP4, PMP22, ATP1B1, BCAP29, STARD4, SLC29A1, CD46, FJX1, FADS2, OLFML3, CMTM6, ZDHHC13, SLC35G1, HYOU1, POP1, CCBE1, TEX15, PTPRB, RTN3, RDH11, NECTIN3, HS2ST1, SORT1,
SC5D, SSR3, ASPH, NDC1, FANCA, RRM2, PEG10, VKORC1L1, SPCS3, ADCY6, PLOD2, HACD2, TNFRSF10D, CCDC80, VOPP1, DNA2, LRRC45, ERO1A, PAG1, CPED1, CCDC47, XRCC2, ATP8B1, TRABD2A, SDF2L1,
TMEM97, MCM10, VCAN, EFNB2, PHTF2, SLIT2, SDC1, MESD, ELOVL6, S1PR3, MBOAT2, LPCAT3, TMEM41B, NUS1, HSPA5, TBC1D23, TMEM158, TMED7, PRSS23, CD47, WNT5B, CALR, KCNK2, P4HA1, SHCBP1,
WFS1, ADAMTS3, ELMOD2, SKP2, DONSON, ITGB8, HSPA4L, TMEM50B, CERS6, RAD54B, FAM20C, COL1A1, TMED5, SELENOI, HACD3, PTX3, HMGCR, NRK, SLC39A10, MGAT5, TENM2, B3GNT2, CDH6, TRMT10C, DHCR7
